Set: LJP006 LNCAP 24H-BMS-387032-0.12
Species: Homo sapiens
Database: Enrichr library LINCS L1000 Chem Pert
Set type: genes differentially expressed after treatment with a drug or compound
Resource: https://clue.io/

Up-regulated or higher (54):
ABHD4, HMOX1, MAN2B1, CCL2, LPIN1, LDOC1, BIRC3, GDPD5, COL16A1, SATB1, TNFAIP3, H2BC12, UGT2B28, TNFRSF21, LEF1, FGG, DAB2, VCAM1, UVRAG, GULP1, CST1, TNFAIP2, NFKBIA, TNFRSF10B, IGFBP3,
AMACR, PTGER4, AKR1C1, CFB, JMJD6, CDKN1A, ILK, RELB, IL32, LGALS8, PHKG2, NADK, H2BC21, KLF4, SERPINA1, CLU, HSPB8, RARRES1, MMP7, GATA3, TRAPPC3, DHRS2, BCL6, CCL5, H2BC5,
CXCL6, CDR2, LTB, SVIL

Down-regulated or lower (76):
- NPTX2 (neuronal pentraxin 2)
- IMPA2 (inositol monophosphatase 2)
- CALR (calreticulin)
- HAL (histidine ammonia-lyase)
- RRM1 (ribonucleotide reductase catalytic subunit M1)
- KLK10 (kallikrein related peptidase 10)
- JPT1 (Jupiter microtubule associated homolog 1)
- PRC1 (protein regulator of cytokinesis 1)
- TUBB (tubulin beta class I)
- ETV1 (ETS variant transcription factor 1)
- EZH2 (enhancer of zeste 2 polycomb repressive complex 2 subunit)
- UBE2C (ubiquitin conjugating enzyme E2 C)
- CCNE2 (cyclin E2)
- TRMT5 (tRNA methyltransferase 5)
- DEFB1 (defensin beta 1)
- TPD52 (tumor protein D52)
- STMN1 (stathmin 1)
- NUSAP1 (nucleolar and spindle associated protein 1)
- ASF1B (anti-silencing function 1B histone chaperone)
- RPN1 (ribophorin I)
- H2AZ2 (H2A.Z variant histone 2)
- HACD3 (3-hydroxyacyl-CoA dehydratase 3)
- GINS2 (GINS complex subunit 2)
- TMSB15A (thymosin beta 15A)
- CAPZA2 (capping actin protein of muscle Z-line subunit alpha 2)
- CKS2 (CDC28 protein kinase regulatory subunit 2)
- TCF4 (transcription factor 4)
- RNASEH2A (ribonuclease H2 subunit A)
- CENPF (centromere protein F)
- ATF5 (activating transcription factor 5)
- RRM2 (ribonucleotide reductase regulatory subunit M2)
- CEP55 (centrosomal protein 55)
- LSM4 (LSM4 homolog, U6 small nuclear RNA and mRNA degradation associated)
- PCK2 (phosphoenolpyruvate carboxykinase 2, mitochondrial)
- MCM6 (minichromosome maintenance complex component 6)
- ATAD2 (ATPase family AAA domain containing 2)
- PLK1 (polo like kinase 1)
- HMGB2 (high mobility group box 2)
- CCNA2 (cyclin A2)
- SLC2A4RG (SLC2A4 regulator)
- MKI67 (marker of proliferation Ki-67)
- TFPI2 (tissue factor pathway inhibitor 2)
- EIF5A (eukaryotic translation initiation factor 5A)
- MELK (maternal embryonic leucine zipper kinase)
- NDUFB2 (NADH:ubiquinone oxidoreductase subunit B2)
- AURKB (aurora kinase B)
- CDCA3 (cell division cycle associated 3)
- S100A8 (S100 calcium binding protein A8)
- CA2 (carbonic anhydrase 2)
- RAPGEF5 (Rap guanine nucleotide exchange factor 5)
- ADGRF5 (adhesion G protein-coupled receptor F5)
- TMEM100 (transmembrane protein 100)
- CDC20 (cell division cycle 20)
- FABP5 (fatty acid binding protein 5)
- TPM4 (tropomyosin 4)
- IL13RA2 (interleukin 13 receptor subunit alpha 2)
- CA12 (carbonic anhydrase 12)
- SMC4 (structural maintenance of chromosomes 4)
- SPP1 (secreted phosphoprotein 1)
- HMGB1 (high mobility group box 1)
- HBB (hemoglobin subunit beta)
- PCLAF (PCNA clamp associated factor)
- DEPTOR (DEP domain containing MTOR interacting protein)
- TMPO (thymopoietin)
- AMIGO2 (adhesion molecule with Ig like domain 2)
- CENPU (centromere protein U)
- CDC25A (cell division cycle 25A)
- TPX2 (TPX2 microtubule nucleation factor)
- MCM7 (minichromosome maintenance complex component 7)
- HPRT1 (hypoxanthine phosphoribosyltransferase 1)
- ABCA8 (ATP binding cassette subfamily A member 8)
- FEN1 (flap structure-specific endonuclease 1)
- EZR (ezrin)
- LUM (lumican)
- SERPINB2 (serpin family B member 2)
- TOP2A (DNA topoisomerase II alpha)
